Organism: Homo sapiens
Source: Enrichr library LINCS L1000 Chem Pert
Set type: genes differentially expressed after treatment with a drug or compound
Resource: https://clue.io/

Up-regulated or higher (6):
APOO CBR3 KAT6A MRPL24 PRR15L VAPB

Down-regulated or lower (5):
- BRCA2 (BRCA2 DNA repair associated)
- APOC4 (apolipoprotein C4)
- CEP170 (centrosomal protein 170)
- TEX41 (testis expressed 41)
- CAT (catalase)

Set: CPC014 HT29 6H-ct-incb-10.0
